# enalapril-2397

Organism: Homo sapiens
Source: Harmonizome dataset CMAP Signatures of Differentially Expressed Genes for Small Molecules
Set type: small molecule perturbation
Association: gene-small molecule associations by differential expression of gene following small molecule perturbation
Measurement: gene expression by microarray

Increased expression (98):
SPINT2 OSBPL10 CEP250 PAK4 HES1 MDM2 U2AF2 KLF2 ZFYVE9 SIPA1L3 ST8SIA3 APC LRCH4 LTBP1 HCFC1 ONECUT2 SLC68A1 CTNS KMO H3C2 DAPK3 UPF3A CCL13 SLC10A1 YLPM1
PRKAR2A OMD ASB1 GRTP1 ARL4C TMLHE LIMD1 EEA1 PLCH1 CDC42BPA SLC20A2 CBLIF SFI1 ARID3B GPR153 LOC100287590 ZNF688 PMS2P3 PDLIM3 TSC22D4 ICA1 NAB2 HOXA1 FOXC1 PDK2
TLE1 FNTB CASP10 IGHM CPT1A SRPX F2RL3 LOC100286895 TEP1 IKZF1 PRIM2 CSF1 RUFY3 CD59 MYL4 ZDHHC17 TRAF4 PLK4 ARFGEF2 TNFSF9 NR1I2 PPARD KIF13B DENND5B ZNF500
RAD52 CSE1L SLC35F5 RO60 B9D1 TREM1 MRTFB PODNL1 RUNX1 SNCG KRT31 INE1 EPS8L3 EEF2KMT TMBIM1 TBC1D17 EMSY SLC2A8 BBS9 TPM3 ZNF639 GPATCH4 SUSD4

Decreased expression (99):
- DGCR11 (DiGeorge syndrome critical region gene 11)
- DEPDC5 (DEP domain containing 5, GATOR1 subcomplex subunit)
- FBRS (fibrosin)
- TET3 (tet methylcytosine dioxygenase 3)
- TGM5 (transglutaminase 5)
- FAM163A (family with sequence similarity 163 member A)
- TMEM53 (transmembrane protein 53)
- PGAP4 (post-GPI attachment to proteins GalNAc transferase 4)
- CLCF1 (cardiotrophin like cytokine factor 1)
- HOOK2 (hook microtubule tethering protein 2)
- PRSS12 (serine protease 12)
- EPHB6 (EPH receptor B6)
- ZNF552 (zinc finger protein 552)
- MAP3K3 (mitogen-activated protein kinase kinase kinase 3)
- BAHCC1 (BAH domain and coiled-coil containing 1)
- ZNF222 (zinc finger protein 222)
- GIT1 (GIT ArfGAP 1)
- BCORL1 (BCL6 corepressor like 1)
- BAP1 (BRCA1 associated deubiquitinase 1)
- CCDC85C (coiled-coil domain containing 85C)
- INPP5E (inositol polyphosphate-5-phosphatase E)
- P2RX5 (purinergic receptor P2X 5)
- XAB2 (XPA binding protein 2)
- EMILIN2 (elastin microfibril interfacer 2)
- PEX6 (peroxisomal biogenesis factor 6)
- IL4R (interleukin 4 receptor)
- TMEM209 (transmembrane protein 209)
- NPFFR1 (neuropeptide FF receptor 1)
- DYRK3 (dual specificity tyrosine phosphorylation regulated kinase 3)
- CAPN15 (calpain 15)
- SAMD9 (sterile alpha motif domain containing 9)
- GNL3LP1 (G protein nucleolar 3 like pseudogene 1)
- ADTRP (androgen dependent TFPI regulating protein)
- LTBP2 (latent transforming growth factor beta binding protein 2)
- CBL (Cbl proto-oncogene)
- ITGB7 (integrin subunit beta 7)
- CSNK1G3 (casein kinase 1 gamma 3)
- C11orf68 (chromosome 11 open reading frame 68)
- DOC2A (double C2 domain alpha)
- BAHD1 (bromo adjacent homology domain containing 1)
- MBD5 (methyl-CpG binding domain protein 5)
- ACP6 (acid phosphatase 6, lysophosphatidic)
- SULT1B1 (sulfotransferase family 1B member 1)
- PCYOX1 (prenylcysteine oxidase 1)
- MCMBP (minichromosome maintenance complex binding protein)
- ZNF696 (zinc finger protein 696)
- CDK6 (cyclin dependent kinase 6)
- SUOX (sulfite oxidase)
- RFXAP (regulatory factor X associated protein)
- RPL23AP32 (ribosomal protein L23a pseudogene 32)
- HAMP (hepcidin antimicrobial peptide)
- USP27X (ubiquitin specific peptidase 27 X-linked)
- ZC4H2 (zinc finger C4H2-type containing)
- GCC1 (GRIP and coiled-coil domain containing 1)
- ZBTB10 (zinc finger and BTB domain containing 10)
- ZNF747 (zinc finger protein 747)
- BTBD2 (BTB domain containing 2)
- STUM (stum, mechanosensory transduction mediator homolog)
- PDP1 (pyruvate dehydrogenase phosphatase catalytic subunit 1)
- STEAP3 (STEAP3 metalloreductase)
- CDA (cytidine deaminase)
- NTSR1 (neurotensin receptor 1)
- WFDC2 (WAP four-disulfide core domain 2)
- ALG12 (ALG12 alpha-1,6-mannosyltransferase)
- FANCC (FA complementation group C)
- TRPV1 (transient receptor potential cation channel subfamily V member 1)
- TESK1 (testis associated actin remodelling kinase 1)
- SLC12A2 (solute carrier family 12 member 2)
- TNIP1 (TNFAIP3 interacting protein 1)
- MXD3 (MAX dimerization protein 3)
- LZTR1 (leucine zipper like post translational regulator 1)
- CEP97 (centrosomal protein 97)
- POLH (DNA polymerase eta)
- GRAMD1B (GRAM domain containing 1B)
- JUNB (JunB proto-oncogene, AP-1 transcription factor subunit)
- RNF167 (ring finger protein 167)
- MUL1 (mitochondrial E3 ubiquitin protein ligase 1)
- NLK (nemo like kinase)
- CAPRIN2 (caprin family member 2)
- CHRNA10 (cholinergic receptor nicotinic alpha 10 subunit)
- ERAP2 (endoplasmic reticulum aminopeptidase 2)
- PLCB3 (phospholipase C beta 3)
- BAG4 (BAG cochaperone 4)
- IL18 (interleukin 18)
- SLC44A1 (solute carrier family 44 member 1)
- PPT2 (palmitoyl-protein thioesterase 2)
- APOLD1 (apolipoprotein L domain containing 1)
- POM121 (POM121 transmembrane nucleoporin)
- SKI (SKI proto-oncogene)
- POMZP3 (POM121 and ZP3 fusion)
- ERN2 (endoplasmic reticulum to nucleus signaling 2)
- DSPP (dentin sialophosphoprotein)
- PDZD7 (PDZ domain containing 7)
- RAB33B (RAB33B, member RAS oncogene family)
- NIPAL2 (NIPA like domain containing 2)
- CAMKMT (calmodulin-lysine N-methyltransferase)
- PRKG2 (protein kinase cGMP-dependent 2)
- BTBD7 (BTB domain containing 7)
- ZNF493 (zinc finger protein 493)
